Organism: Homo sapiens
Source: CM4AI KOLF21J CRISPRi Gene Perturbation Atlas, Harmonizome

Up-regulated genes (306):
TAS2R30, KCNRG, KCNQ3, MUCL1, GUCY2F, SLC9A7, COQ8B, BHLHA9, MRGPRX3, THEM5, CHST9, PNMA5, LEPROTL1, ZNF575, PXT1, C9, STX11, GRIN3A, TSPAN19, TMEM101, TAPBPL, A4GNT, THBS2, BTNL3, MUC16,
CCZ1, TNFRSF18, PCDHGA3, LHX1, TLX2, IRX1, CHRNA10, SAFB2, COLEC10, COL17A1, GDF9, ELAVL4, WFDC6, RNF2, UCP2, JPH4, LOC122526780, FRS3, CRHR1, TMPPE, ZGLP1, LGALS7B, TEKT1, TAF7, NPIPA9,
PIRT, ZNF208, IFITM5, PPT1, ABCC3, TMPRSS3, PCCA, COL4A5, KIAA1143, TTC36, MYH13, MARCOL, IDUA, H3C14, CYP1A1, RAMP3, SPINK2, GPC6, RBM23, NPHS2, PTPRJ, TEX52, CHI3L1, AMH, SPATS1,
REC8, MAGEA2, SLC46A3, CATSPERQ, ARHGAP42, LAMA1, MSANTD1, GPR21, PSMA3, IL1A, ITGBL1, CAPN9, TFB1M, PLEK2, SPINK9, OAS3, TCF7L1, ABHD1, GGN, OC90, PRSS21, RASL12, OSTM1, PSTPIP1, UBQLNL,
FAM161B, VN1R2, OPTC, WDFY2, LDLRAD3, PRELP, MUC6, MEOX1, NR4A2, CFAP65, SPIN4, SPDYE12, SLC5A1, CCDC83, KCNT2, SCRT2, TBC1D26, ADRA1B, SLC38A8, CHSY3, TAS2R5, LGALSL, GMEB1, VAMP7, AQP7B,
ARHGAP36, GAL, TMOD1, CDKN2B, TULP2, PRR35, MAP1LC3C, PTPRB, GAD2, ZBTB4, GABRB1, SLC34A2, SRL, NPIPB9, PKD1L1, LPA, CDC42BPB, CALD1, GOLGA6B, NLRP3, LMOD3, TAF15, SERPINB3, CD160, RLBP1,
ZNF648, ALOX15, MPHOSPH8, SGCA, LYPD5, UPK1B, CMPK2, SCNN1D, C16orf86, TIE1, OR9A4, AFMID, RLIM, CACNA1S, PAPPA, SLC52A1, TECTA, PAPLN, CCDC38, LRRC36, PTGER1, GH1, SPATA22, PARD3B, NAF1,
REELD1, PRTFDC1, ACOT12, INSRR, FOXN4, SFTPD, FBXL22, ADGRL4, SCN7A, CCDC170, OOSP1, SPNS2, FASTK, C7orf57, RPL36A, F13B, CENPS, KDM6B, MZT1, CCDC177, DOCK4, PDYN, DNAH8, DAW1, CROT,
TNN, COL11A2, XPO6, GPLD1, ADGRD1, TESPA1, ST6GALNAC1, TEX26, EBF2, TLE6, LPAR5, ATP6V0A4, PDE6C, RERGL, DGKG, BDKRB2, TEX55, ASB5, EMC9, EBF3, ATOSB, XPNPEP2, SPACDR, OR52P1, TIGD3,
CMKLR1, SETD4, CIDEC, RRH, STK31, TNFRSF13C, DDT, CTSS, PGA5, ABRA, KLF7, GLB1L, GOLGA8N, STOX2, LUC7L3, CYP2A6, FIMP1, ADAM33, LRRC72, CRYGN, NRSN1, PRAP1, WT1, CPB2, NOTCH2NLB,
PRG4, ADGRG1, MAMDC4, PCDH11X, GOLGA8J, PCDHGB3, BEAN1, SYTL4, PON1, SLC22A13, UNC5C, CFD, COL28A1, PCDHB13, VWA3A, RAB28, TEX101, SLC6A2, LY6G6D, ZNF532, RNASE1, BCL2L10, DLX2, LIAS, OTOP2,
NIT2, PFN4, MATCAP2, CLCN1, LTB, CDYL2, OR56B2, AMHR2, SOCS5, AK9, SYNE2, LBHD1, CFAP184, CERCAM, NUTM2G, STRIT1, CDKN2A, RHAG, VDR, NMD3, APOBEC3G, FAM153A, LTB4R2, ISLR2, SEC31A,
H3-5, DCAF4L1, NAT14, VWF, OR9Q1, TRPM8

Silenced gene: NLK
